Organism: Homo sapiens
Source: Harmonizome dataset Tahoe Therapeutics Tahoe 100M Perturbation Atlas
Set type: drug perturbation
Association: gene-drug perturbation associations by differential expression of gene following drug perturbation
Measurement: gene expression by RNA-seq

Increased expression (100):
- STC1 (stanniocalcin 1)
- KYNU (kynureninase)
- TPT1 (tumor protein, translationally-controlled 1)
- HIP1 (huntingtin interacting protein 1)
- TTC3 (tetratricopeptide repeat domain 3)
- ITGA2 (integrin subunit alpha 2)
- PRELID2 (PRELI domain containing 2)
- ZBTB20 (zinc finger and BTB domain containing 20)
- IGF2 (insulin like growth factor 2)
- ZSWIM6 (zinc finger SWIM-type containing 6)
- WSB1 (WD repeat and SOCS box containing 1)
- ZC3HAV1 (zinc finger CCCH-type containing, antiviral 1)
- HSPA5 (heat shock protein family A (Hsp70) member 5)
- CEMIP (cell migration inducing hyaluronidase 1)
- PDE4D (phosphodiesterase 4D)
- AKAP9 (A-kinase anchoring protein 9)
- FAM13A (family with sequence similarity 13 member A)
- INTS6 (integrator complex subunit 6)
- ATP2B1 (ATPase plasma membrane Ca2+ transporting 1)
- PIK3R3 (phosphoinositide-3-kinase regulatory subunit 3)
- CSNK1A1 (casein kinase 1 alpha 1)
- EFNA5 (ephrin A5)
- PTGS2 (prostaglandin-endoperoxide synthase 2)
- CANX (calnexin)
- TGFBI (transforming growth factor beta induced)
- NCOA7 (nuclear receptor coactivator 7)
- PDLIM5 (PDZ and LIM domain 5)
- FNDC3A (fibronectin type III domain containing 3A)
- ARHGAP22 (Rho GTPase activating protein 22)
- POLK (DNA polymerase kappa)
- CDK13 (cyclin dependent kinase 13)
- SEC31A (SEC31 homolog A, COPII component)
- STAT1 (signal transducer and activator of transcription 1)
- TBC1D8 (TBC1 domain family member 8)
- MCL1 (MCL1 apoptosis regulator, BCL2 family member)
- MORF4L2 (mortality factor 4 like 2)
- FBXL7 (F-box and leucine rich repeat protein 7)
- BBS9 (Bardet-Biedl syndrome 9)
- SPTBN1 (spectrin beta, non-erythrocytic 1)
- ITGAV (integrin subunit alpha V)
- HIVEP2 (HIVEP zinc finger 2)
- GFPT1 (glutamine--fructose-6-phosphate transaminase 1)
- RICTOR (RPTOR independent companion of MTOR complex 2)
- RPS12 (ribosomal protein S12)
- BMERB1 (bMERB domain containing 1)
- PHLDB2 (pleckstrin homology like domain family B member 2)
- WNK1 (WNK lysine deficient protein kinase 1)
- NABP1 (nucleic acid binding protein 1)
- RPS2 (ribosomal protein S2)
- FNIP1 (folliculin interacting protein 1)
- RPL28 (ribosomal protein L28)
- USP53 (ubiquitin specific peptidase 53)
- QKI (QKI, KH domain containing RNA binding)
- DSCAM (DS cell adhesion molecule)
- ZCCHC7 (zinc finger CCHC-type containing 7)
- METTL15 (methyltransferase 15, mitochondrial 12S rRNA N4-cytidine)
- PDIA5 (protein disulfide isomerase family A member 5)
- DDX60L (DExD/H-box 60 like)
- NCOR1 (nuclear receptor corepressor 1)
- ATXN1 (ataxin 1)
- FAM20C (FAM20C golgi associated secretory pathway kinase)
- CCNI (cyclin I)
- SPTAN1 (spectrin alpha, non-erythrocytic 1)
- SPOP (speckle type BTB/POZ protein)
- EEF2 (eukaryotic translation elongation factor 2)
- AHNAK (AHNAK nucleoprotein)
- ABCA5 (ATP binding cassette subfamily A member 5)
- TM4SF1 (transmembrane 4 L six family member 1)
- RND3 (Rho family GTPase 3)
- RPS17 (ribosomal protein S17)
- ACTN1 (actinin alpha 1)
- IFI44 (interferon induced protein 44)
- LYSMD3 (LysM domain containing 3)
- IVNS1ABP (influenza virus NS1A binding protein)
- STAT3 (signal transducer and activator of transcription 3)
- RPS8 (ribosomal protein S8)
- GBE1 (1,4-alpha-glucan branching enzyme 1)
- RPLP2 (ribosomal protein lateral stalk subunit P2)
- HIPK2 (homeodomain interacting protein kinase 2)
- AKAP10 (A-kinase anchoring protein 10)
- OXSR1 (oxidative stress responsive kinase 1)
- PDGFC (platelet derived growth factor C)
- GOLGB1 (golgin B1)
- UBR4 (ubiquitin protein ligase E3 component n-recognin 4)
- ITGA1 (integrin subunit alpha 1)
- NFX1 (nuclear transcription factor, X-box binding 1)
- ANO6 (anoctamin 6)
- EFCAB13 (EF-hand calcium binding domain 13)
- PALLD (palladin, cytoskeletal associated protein)
- PDE8A (phosphodiesterase 8A)
- GATAD1 (GATA zinc finger domain containing 1)
- RPS29 (ribosomal protein S29)
- SEC24A (SEC24 homolog A, COPII component)
- ERC2 (ELKS/RAB6-interacting/CAST family member 2)
- AEBP2 (AE binding protein 2)
- KLF6 (KLF transcription factor 6)
- PDXDC1 (pyridoxal dependent decarboxylase domain containing 1)
- FYCO1 (FYVE and coiled-coil domain autophagy adaptor 1)
- GAPDH (glyceraldehyde-3-phosphate dehydrogenase)
- DDX60 (DExD/H-box helicase 60)

Decreased expression (100):
- COL6A3 (collagen type VI alpha 3 chain)
- TMSB10 (thymosin beta 10)
- VIM (vimentin)
- IGFBP3 (insulin like growth factor binding protein 3)
- FTH1 (ferritin heavy chain 1)
- FN1 (fibronectin 1)
- SPARC (secreted protein acidic and cysteine rich)
- COL1A2 (collagen type I alpha 2 chain)
- COL1A1 (collagen type I alpha 1 chain)
- RTN4 (reticulon 4)
- MYH9 (myosin heavy chain 9)
- CXCL8 (C-X-C motif chemokine ligand 8)
- NDRG1 (N-myc downstream regulated 1)
- PTMA (prothymosin alpha)
- KCNMA1 (potassium calcium-activated channel subfamily M alpha 1)
- POTEF (POTE ankyrin domain family member F)
- PKM (pyruvate kinase M1/2)
- MAP1B (microtubule associated protein 1B)
- CDH13 (cadherin 13)
- SMURF1 (SMAD specific E3 ubiquitin protein ligase 1)
- ERO1A (endoplasmic reticulum oxidoreductase 1 alpha)
- LDHA (lactate dehydrogenase A)
- CDK6 (cyclin dependent kinase 6)
- DCBLD2 (discoidin, CUB and LCCL domain containing 2)
- FTL (ferritin light chain)
- TPM1 (tropomyosin 1)
- CD44 (CD44 molecule (IN blood group))
- SETD5 (SET domain containing 5)
- F3 (coagulation factor III, tissue factor)
- CALU (calumenin)
- HLA-B (major histocompatibility complex, class I, B)
- DST (dystonin)
- HOOK2 (hook microtubule tethering protein 2)
- PTPN12 (protein tyrosine phosphatase non-receptor type 12)
- HLA-C (major histocompatibility complex, class I, C)
- ITGA3 (integrin subunit alpha 3)
- LOC112694756 (uncharaterized LOC112694756)
- ELL2 (elongation factor for RNA polymerase II 2)
- TPM4 (tropomyosin 4)
- ACTR2 (actin related protein 2)
- ANXA5 (annexin A5)
- COL5A2 (collagen type V alpha 2 chain)
- NAV1 (neuron navigator 1)
- COL5A1 (collagen type V alpha 1 chain)
- ITCH (itchy E3 ubiquitin protein ligase)
- CALD1 (caldesmon 1)
- KMT2C (lysine methyltransferase 2C)
- P4HB (prolyl 4-hydroxylase subunit beta)
- LAMB1 (laminin subunit beta 1)
- SBF2 (SET binding factor 2)
- CAV1 (caveolin 1)
- PDPK1 (3-phosphoinositide dependent protein kinase 1)
- ANXA2 (annexin A2)
- MEF2A (myocyte enhancer factor 2A)
- NAMPT (nicotinamide phosphoribosyltransferase)
- GNB1 (G protein subunit beta 1)
- TNPO1 (transportin 1)
- KLF7 (KLF transcription factor 7)
- ANKRD11 (ankyrin repeat domain 11)
- PICALM (phosphatidylinositol binding clathrin assembly protein)
- DPYD (dihydropyrimidine dehydrogenase)
- LGALS3 (galectin 3)
- PFN1 (profilin 1)
- CALM2 (calmodulin 2)
- CLTC (clathrin heavy chain)
- PTN (pleiotrophin)
- HLA-A (major histocompatibility complex, class I, A)
- FRMD6 (FERM domain containing 6)
- AFF4 (ALF transcription elongation factor 4)
- ESCO1 (establishment of sister chromatid cohesion N-acetyltransferase 1)
- CCNY (cyclin Y)
- SMAD3 (SMAD family member 3)
- NFKBIZ (NFKB inhibitor zeta)
- SPAG9 (sperm associated antigen 9)
- LGALS1 (galectin 1)
- MYOF (myoferlin)
- HSP90B1 (heat shock protein 90 beta family member 1)
- MKLN1 (muskelin 1)
- PTPN1 (protein tyrosine phosphatase non-receptor type 1)
- TENT2 (terminal nucleotidyltransferase 2)
- ENO1 (enolase 1)
- EGR1 (early growth response 1)
- ARRDC3 (arrestin domain containing 3)
- UGCG (UDP-glucose ceramide glucosyltransferase)
- UBR3 (ubiquitin protein ligase E3 component n-recognin 3)
- ZMYM2 (zinc finger MYM-type containing 2)
- SLC2A1 (solute carrier family 2 member 1)
- RNF145 (ring finger protein 145)
- HNRNPR (heterogeneous nuclear ribonucleoprotein R)
- NBAS (NBAS subunit of NRZ tethering complex)
- PGK1 (phosphoglycerate kinase 1)
- MARCHF6 (membrane associated ring-CH-type finger 6)
- RAP1B (RAP1B, member of RAS oncogene family)
- YWHAZ (tyrosine 3-monooxygenase/tryptophan 5-monooxygenase activation protein zeta)
- IL6 (interleukin 6)
- RAB1A (RAB1A, member RAS oncogene family)
- ARF4 (ARF GTPase 4)
- LUC7L2 (LUC7 like 2, pre-mRNA splicing factor)
- ATP1A4 (ATPase Na+/K+ transporting subunit alpha 4)
- ALCAM (activated leukocyte cell adhesion molecule)

Gene list: Vilanterol_SW 1088
Vilanterol perturbation in SW 1088 cell line (Tahoe Therapeutics)
